Organism: Homo sapiens
Source: Harmonizome dataset LINCS L1000 CMAP Signatures of Differentially Expressed Genes for Small Molecules
Set type: small molecule perturbation
Association: gene-small molecule associations by differential expression of gene following small molecule perturbation
Measurement: gene expression by L1000 assay

Increased expression (63):
- 1060P11.3
- AARS1 (alanyl-tRNA synthetase 1)
- ABCA8 (ATP binding cassette subfamily A member 8)
- AKR1C1 (aldo-keto reductase family 1 member C1)
- ARHGEF2 (Rho/Rac guanine nucleotide exchange factor 2)
- ASNS (asparagine synthetase (glutamine-hydrolyzing))
- C14orf132 (chromosome 14 open reading frame 132)
- C1S (complement C1s)
- C2CD2 (C2 calcium dependent domain containing 2)
- CBS (cystathionine beta-synthase)
- CCDC28A (coiled-coil domain containing 28A)
- CCNG2 (cyclin G2)
- CDC25B (cell division cycle 25B)
- CDK19 (cyclin dependent kinase 19)
- CLU (clusterin)
- COQ8A (coenzyme Q8A)
- DDIT4 (DNA damage inducible transcript 4)
- EPHX1 (epoxide hydrolase 1)
- FGFR1 (fibroblast growth factor receptor 1)
- FKBP11 (FKBP prolyl isomerase 11)
- FOXO4 (forkhead box O4)
- FZD10 (frizzled class receptor 10)
- GALNT10 (polypeptide N-acetylgalactosaminyltransferase 10)
- GALNT12 (polypeptide N-acetylgalactosaminyltransferase 12)
- GLUL (glutamate-ammonia ligase)
- GUSBP11 (GUSB pseudogene 11)
- HDAC6 (histone deacetylase 6)
- HERC5 (HECT and RLD domain containing E3 ubiquitin protein ligase 5)
- HERPUD1 (homocysteine inducible ER protein with ubiquitin like domain 1)
- HMOX1 (heme oxygenase 1)
- HYOU1 (hypoxia up-regulated 1)
- IFI27 (interferon alpha inducible protein 27)
- IGFBP5 (insulin like growth factor binding protein 5)
- IGFBP6 (insulin like growth factor binding protein 6)
- IGKC (immunoglobulin kappa constant)
- IGL (immunoglobulin lambda locus)
- KIF14 (kinesin family member 14)
- KLHDC2 (kelch domain containing 2)
- MAN1C1 (mannosidase alpha class 1C member 1)
- MYH11 (myosin heavy chain 11)
- NUCB2 (nucleobindin 2)
- P4HB (prolyl 4-hydroxylase subunit beta)
- PAN2 (poly(A) specific ribonuclease subunit PAN2)
- PCK2 (phosphoenolpyruvate carboxykinase 2, mitochondrial)
- PHGDH (phosphoglycerate dehydrogenase)
- PHIP (PHIP subunit of CUL4-Ring ligase complex)
- PLAAT3 (phospholipase A and acyltransferase 3)
- SLC25A16 (solute carrier family 25 member 16)
- SLC46A3 (solute carrier family 46 member 3)
- SLC7A8 (solute carrier family 7 member 8)
- SPOCK1 (SPARC (osteonectin), cwcv and kazal like domains proteoglycan 1)
- SQSTM1 (sequestosome 1)
- STAR (steroidogenic acute regulatory protein)
- STOM (stomatin)
- TFPI (tissue factor pathway inhibitor)
- TST (thiosulfate sulfurtransferase)
- UGDH (UDP-glucose 6-dehydrogenase)
- VGLL4 (vestigial like family member 4)
- WDTC1 (WD and tetratricopeptide repeats 1)
- WFS1 (wolframin ER transmembrane glycoprotein)
- WWOX (WW domain containing oxidoreductase)
- XBP1 (X-box binding protein 1)
- XYLT1 (xylosyltransferase 1)

Decreased expression (95):
- ABCE1 (ATP binding cassette subfamily E member 1)
- AMD1 (adenosylmethionine decarboxylase 1)
- ANXA3 (annexin A3)
- ARHGAP29 (Rho GTPase activating protein 29)
- ARHGDIB (Rho GDP dissociation inhibitor beta)
- ARPP19 (cAMP regulated phosphoprotein 19)
- ATF3 (activating transcription factor 3)
- BEX3 (brain expressed X-linked 3)
- BYSL (bystin like)
- BZW1 (basic leucine zipper and W2 domains 1)
- CALD1 (caldesmon 1)
- CCN1 (cellular communication network factor 1)
- CCND1 (cyclin D1)
- CCNH (cyclin H)
- CD24 (CD24 molecule)
- CD59 (CD59 molecule (CD59 blood group))
- CDC25A (cell division cycle 25A)
- CDC42EP3 (CDC42 effector protein 3)
- DDX47 (DEAD-box helicase 47)
- DKK1 (dickkopf Wnt signaling pathway inhibitor 1)
- DNAJA1 (DnaJ heat shock protein family (Hsp40) member A1)
- DNAJB1 (DnaJ heat shock protein family (Hsp40) member B1)
- DUSP10 (dual specificity phosphatase 10)
- DUSP4 (dual specificity phosphatase 4)
- EDN1 (endothelin 1)
- EFNB2 (ephrin B2)
- EGF (epidermal growth factor)
- EHD1 (EH domain containing 1)
- EIF2S1 (eukaryotic translation initiation factor 2 subunit alpha)
- ELK3 (ETS transcription factor ELK3)
- EMP1 (epithelial membrane protein 1)
- ENC1 (ectodermal-neural cortex 1)
- EXOSC4 (exosome component 4)
- FABP7 (fatty acid binding protein 7)
- FJX1 (four-jointed box kinase 1)
- FOSL1 (FOS like 1, AP-1 transcription factor subunit)
- GADD45A (growth arrest and DNA damage inducible alpha)
- GADD45B (growth arrest and DNA damage inducible beta)
- GLIPR1 (GLI pathogenesis related 1)
- GMFB (glia maturation factor beta)
- GTF2A2 (general transcription factor IIA subunit 2)
- HBEGF (heparin binding EGF like growth factor)
- HIGD1A (HIG1 hypoxia inducible domain family member 1A)
- HSPA8 (heat shock protein family A (Hsp70) member 8)
- IDI1 (isopentenyl-diphosphate delta isomerase 1)
- IER3 (immediate early response 3)
- JMJD6 (jumonji domain containing 6, arginine demethylase and lysine hydroxylase)
- JUN (Jun proto-oncogene, AP-1 transcription factor subunit)
- KCTD12 (potassium channel tetramerization domain containing 12)
- KLF10 (KLF transcription factor 10)
- KLF6 (KLF transcription factor 6)
- LDLR (low density lipoprotein receptor)
- MAFF (MAF bZIP transcription factor F)
- MARCKS (myristoylated alanine rich protein kinase C substrate)
- MCL1 (MCL1 apoptosis regulator, BCL2 family member)
- MOK (MOK protein kinase)
- MRTO4 (MRT4 homolog, ribosome maturation factor)
- MTERF3 (mitochondrial transcription termination factor 3)
- MYC (MYC proto-oncogene, bHLH transcription factor)
- NEDD9 (neural precursor cell expressed, developmentally down-regulated 9)
- NFKBIA (NFKB inhibitor alpha)
- NOP16 (NOP16 nucleolar protein)
- NUP98 (nucleoporin 98 and 96 precursor)
- NXT1 (nuclear transport factor 2 like export factor 1)
- PAK1IP1 (PAK1 interacting protein 1)
- PEA15 (proliferation and apoptosis adaptor protein 15)
- PEG10 (paternally expressed 10)
- PELI1 (pellino E3 ubiquitin protein ligase 1)
- PHLDA1 (pleckstrin homology like domain family A member 1)
- PHLDA2 (pleckstrin homology like domain family A member 2)
- PLK2 (polo like kinase 2)
- PNO1 (partner of NOB1 homolog)
- POSTN (periostin)
- PPBP (pro-platelet basic protein)
- PTP4A1 (protein tyrosine phosphatase 4A1)
- RAB27A (RAB27A, member RAS oncogene family)
- RBM12 (RNA binding motif protein 12)
- RRAS2 (RAS related 2)
- RRP15 (ribosomal RNA processing 15 homolog)
- RRS1 (regulator of ribosome synthesis 1)
- SRSF2 (serine and arginine rich splicing factor 2)
- SRSF3 (serine and arginine rich splicing factor 3)
- SRSF7 (serine and arginine rich splicing factor 7)
- TACSTD2 (tumor associated calcium signal transducer 2)
- TCEAL9 (transcription elongation factor A like 9)
- TFRC (transferrin receptor)
- THAP12 (THAP domain containing 12)
- THBS1 (thrombospondin 1)
- TIMP3 (TIMP metallopeptidase inhibitor 3)
- TM4SF1 (transmembrane 4 L six family member 1)
- TNFRSF12A (TNF receptor superfamily member 12A)
- TPM4 (tropomyosin 4)
- TUBB2A (tubulin beta 2A class IIa)
- UBE2N (ubiquitin conjugating enzyme E2 N)
- ZBED2 (zinc finger BED-type containing 2)

Gene set: BRD-K26664453_-666_HA1E_6.0_h_10.0_um
